Organism: Homo sapiens
Source: Harmonizome dataset Tahoe Therapeutics Tahoe 100M Perturbation Atlas
Set type: drug perturbation
Association: gene-drug perturbation associations by differential expression of gene following drug perturbation
Measurement: gene expression by RNA-seq

Increased expression (100):
- PLEC (plectin)
- TXNRD1 (thioredoxin reductase 1)
- THSD4 (thrombospondin type 1 domain containing 4)
- SMAD3 (SMAD family member 3)
- NAMPT (nicotinamide phosphoribosyltransferase)
- GRAMD1B (GRAM domain containing 1B)
- SOD2 (superoxide dismutase 2)
- GNPDA1 (glucosamine-6-phosphate deaminase 1)
- PTPRM (protein tyrosine phosphatase receptor type M)
- SEMA4B (semaphorin 4B)
- GCLC (glutamate-cysteine ligase catalytic subunit)
- RNF145 (ring finger protein 145)
- CYP24A1 (cytochrome P450 family 24 subfamily A member 1)
- ARRDC3 (arrestin domain containing 3)
- HSP90AB1 (heat shock protein 90 alpha family class B member 1)
- FAM13A (family with sequence similarity 13 member A)
- FNDC3B (fibronectin type III domain containing 3B)
- RICTOR (RPTOR independent companion of MTOR complex 2)
- HNRNPU (heterogeneous nuclear ribonucleoprotein U)
- LOC112694756 (uncharaterized LOC112694756)
- USP3 (ubiquitin specific peptidase 3)
- ATP13A3 (ATPase 13A3)
- PM20D1 (peptidase M20 domain containing 1)
- KDM6A (lysine demethylase 6A)
- PTPRJ (protein tyrosine phosphatase receptor type J)
- RAB27B (RAB27B, member RAS oncogene family)
- MYOF (myoferlin)
- PPP2R2A (protein phosphatase 2 regulatory subunit Balpha)
- RPL3 (ribosomal protein L3)
- LMO7 (LIM domain 7)
- STRN3 (striatin 3)
- CES1 (carboxylesterase 1)
- HELZ (helicase with zinc finger)
- HYOU1 (hypoxia up-regulated 1)
- ANXA5 (annexin A5)
- NCKAP1 (NCK associated protein 1)
- ERRFI1 (ERBB receptor feedback inhibitor 1)
- PGK1 (phosphoglycerate kinase 1)
- LDHA (lactate dehydrogenase A)
- BZW1 (basic leucine zipper and W2 domains 1)
- AHNAK (AHNAK nucleoprotein)
- PDE4D (phosphodiesterase 4D)
- NUP58 (nucleoporin 58)
- PTPN12 (protein tyrosine phosphatase non-receptor type 12)
- TOP1 (DNA topoisomerase I)
- ADAM17 (ADAM metallopeptidase domain 17)
- MYH9 (myosin heavy chain 9)
- ROBO1 (roundabout guidance receptor 1)
- ADAM9 (ADAM metallopeptidase domain 9)
- XPO1 (exportin 1)
- MAP3K4 (mitogen-activated protein kinase kinase kinase 4)
- TFG (trafficking from ER to golgi regulator)
- HNRNPA3 (heterogeneous nuclear ribonucleoprotein A3)
- TPD52 (tumor protein D52)
- USP9X (ubiquitin specific peptidase 9 X-linked)
- FHIP1A (FHF complex subunit HOOK interacting protein 1A)
- SHANK2 (SH3 and multiple ankyrin repeat domains 2)
- WAC (WW domain containing adaptor with coiled-coil)
- SLMAP (sarcolemma associated protein)
- PTK2 (protein tyrosine kinase 2)
- CTNNA1 (catenin alpha 1)
- CAV1 (caveolin 1)
- DYRK1A (dual specificity tyrosine phosphorylation regulated kinase 1A)
- GSK3B (glycogen synthase kinase 3 beta)
- ECT2 (epithelial cell transforming 2)
- DYNC1H1 (dynein cytoplasmic 1 heavy chain 1)
- RAD23B (RAD23 nucleotide excision repair protein B)
- HNRNPD (heterogeneous nuclear ribonucleoprotein D)
- HSPA5 (heat shock protein family A (Hsp70) member 5)
- UVRAG (UV radiation resistance associated)
- SRGAP1 (SLIT-ROBO Rho GTPase activating protein 1)
- NPTN (neuroplastin)
- HNRNPA2B1 (heterogeneous nuclear ribonucleoprotein A2/B1)
- DSPP (dentin sialophosphoprotein)
- SIPA1L2 (signal induced proliferation associated 1 like 2)
- ITGB1 (integrin subunit beta 1)
- PPP2R2C (protein phosphatase 2 regulatory subunit Bgamma)
- ANKRD10 (ankyrin repeat domain 10)
- RAD21 (RAD21 cohesin complex component)
- DHX15 (DEAH-box helicase 15)
- ZC3H11A (zinc finger CCCH-type containing 11A)
- FUBP1 (far upstream element binding protein 1)
- NPAS2 (neuronal PAS domain protein 2)
- AMOTL1 (angiomotin like 1)
- SHB (SH2 domain containing adaptor protein B)
- PRKAR1A (protein kinase cAMP-dependent type I regulatory subunit alpha)
- SREBF2 (sterol regulatory element binding transcription factor 2)
- FNBP1L (formin binding protein 1 like)
- IGF1R (insulin like growth factor 1 receptor)
- LANCL2 (LanC like glutathione S-transferase 2)
- HNRNPH3 (heterogeneous nuclear ribonucleoprotein H3)
- AHNAK2 (AHNAK nucleoprotein 2)
- CSDE1 (cold shock domain containing E1)
- GRB10 (growth factor receptor bound protein 10)
- TPM3 (tropomyosin 3)
- ARL8B (ARF like GTPase 8B)
- ZFR (zinc finger RNA binding protein)
- MIER1 (MIER1 transcriptional regulator)
- ZFC3H1 (zinc finger C3H1-type containing)
- ANP32A (acidic nuclear phosphoprotein 32 family member A)

Decreased expression (100):
- GAPDH (glyceraldehyde-3-phosphate dehydrogenase)
- TMSB10 (thymosin beta 10)
- TPT1 (tumor protein, translationally-controlled 1)
- NDRG1 (N-myc downstream regulated 1)
- MT2A (metallothionein 2A)
- EGFR (epidermal growth factor receptor)
- FTL (ferritin light chain)
- RPS3 (ribosomal protein S3)
- PTMA (prothymosin alpha)
- EGR1 (early growth response 1)
- PABPC1 (poly(A) binding protein cytoplasmic 1)
- RPS8 (ribosomal protein S8)
- RPL35A (ribosomal protein L35a)
- INTS6 (integrator complex subunit 6)
- RPL37A (ribosomal protein L37a)
- RPLP1 (ribosomal protein lateral stalk subunit P1)
- RPL31 (ribosomal protein L31)
- ANKRD12 (ankyrin repeat domain 12)
- RPS25 (ribosomal protein S25)
- RPS6 (ribosomal protein S6)
- S100A10 (S100 calcium binding protein A10)
- FTH1 (ferritin heavy chain 1)
- EIF1 (eukaryotic translation initiation factor 1)
- ACTG1 (actin gamma 1)
- RPS12 (ribosomal protein S12)
- CST3 (cystatin C)
- RPS23 (ribosomal protein S23)
- MCL1 (MCL1 apoptosis regulator, BCL2 family member)
- RPL34 (ribosomal protein L34)
- RPS27A (ribosomal protein S27a)
- NABP1 (nucleic acid binding protein 1)
- RPS29 (ribosomal protein S29)
- SEC61G (SEC61 translocon subunit gamma)
- GOLGB1 (golgin B1)
- JMJD1C (jumonji domain containing 1C)
- P4HB (prolyl 4-hydroxylase subunit beta)
- ARIH1 (ariadne RBR E3 ubiquitin protein ligase 1)
- RABGEF1 (RAB guanine nucleotide exchange factor 1)
- RPS24 (ribosomal protein S24)
- DSCAM (DS cell adhesion molecule)
- CD55 (CD55 molecule (Cromer blood group))
- S100P (S100 calcium binding protein P)
- STAT1 (signal transducer and activator of transcription 1)
- B2M (beta-2-microglobulin)
- RPS17 (ribosomal protein S17)
- NSUN6 (NOP2/Sun RNA methyltransferase 6)
- AKAP9 (A-kinase anchoring protein 9)
- SLC25A37 (solute carrier family 25 member 37)
- RPL11 (ribosomal protein L11)
- LAMC2 (laminin subunit gamma 2)
- RPS27 (ribosomal protein S27)
- PKM (pyruvate kinase M1/2)
- HSP90B1 (heat shock protein 90 beta family member 1)
- MYO1E (myosin IE)
- RPL37 (ribosomal protein L37)
- RPL5 (ribosomal protein L5)
- WASF2 (WASP family member 2)
- HLA-B (major histocompatibility complex, class I, B)
- RPLP2 (ribosomal protein lateral stalk subunit P2)
- ANKHD1 (ankyrin repeat and KH domain containing 1)
- FBXO11 (F-box protein 11)
- RPS13 (ribosomal protein S13)
- ELF3 (E74 like ETS transcription factor 3)
- BLZF1 (basic leucine zipper nuclear factor 1)
- ZSWIM6 (zinc finger SWIM-type containing 6)
- GBE1 (1,4-alpha-glucan branching enzyme 1)
- SP100 (SP100 nuclear body protein)
- ASH1L (ASH1 like histone lysine methyltransferase)
- RPL9 (ribosomal protein L9)
- SLC38A1 (solute carrier family 38 member 1)
- PATJ (PATJ crumbs cell polarity complex component)
- P4HA1 (prolyl 4-hydroxylase subunit alpha 1)
- USP34 (ubiquitin specific peptidase 34)
- TMTC2 (transmembrane O-mannosyltransferase targeting cadherins 2)
- RPS2 (ribosomal protein S2)
- RPL19 (ribosomal protein L19)
- SEC31A (SEC31 homolog A, COPII component)
- ATF4 (activating transcription factor 4)
- RPL7 (ribosomal protein L7)
- AREG (amphiregulin)
- PITPNC1 (phosphatidylinositol transfer protein cytoplasmic 1)
- MCTP1 (multiple C2 and transmembrane domain containing 1)
- RPS19 (ribosomal protein S19)
- IER3 (immediate early response 3)
- RPL38 (ribosomal protein L38)
- PPFIA1 (PPFI scaffold protein A1)
- RPL30 (ribosomal protein L30)
- BTG1 (BTG anti-proliferation factor 1)
- PDLIM5 (PDZ and LIM domain 5)
- FNIP1 (folliculin interacting protein 1)
- DOCK5 (dedicator of cytokinesis 5)
- GPHN (gephyrin)
- RAB7A (RAB7A, member RAS oncogene family)
- RPL8 (ribosomal protein L8)
- MAP3K13 (mitogen-activated protein kinase kinase kinase 13)
- CCNI (cyclin I)
- WSB1 (WD repeat and SOCS box containing 1)
- ZBTB20 (zinc finger and BTB domain containing 20)
- NR4A2 (nuclear receptor subfamily 4 group A member 2)
- GOLGA4 (golgin A4)

Gene set: Nevirapine_NCI-H1573
Nevirapine perturbation in NCI-H1573 cell line (Tahoe Therapeutics)
